Organism: Homo sapiens
Source: Enrichr library LINCS L1000 Chem Pert
Set type: genes differentially expressed after treatment with a drug or compound
Resource: https://clue.io/

Up-regulated or higher (122):
QKI, GRM5, P2RY14, POU3F2, PTPRC, PLCE1, HNRNPA3, PRDM9, RALBP1, KCNK7, MPP3, ATP6V0E1, CHD5, NOS2, TPI1, HSPG2, COPZ1, RADX, COX7C, COCH, RETSAT, CLOCK, PLEKHH3, C11orf58, LOX,
FERMT2, ARID4B, KLRC3, SYNRG, HAX1, PATJ, PPIA, CCND2, IGF2R, ACAA2, CACNA1I, NPAS2, KIF20A, CHML, IDH3A, AGER, NOX4, NOX5, PPP2R5D, IFNW1, KARS1, AGRN, ATP2B1, PRDM5, HTR2C,
PTMA, IGF1R, GZMK, JUN, FAM234B, PGRMC1, ZWILCH, NTRK2, HSPA13, DTX2, ID3, KLK13, CLIC1, OGFRL1, HTR3A, KDM4A, PLGRKT, CD164, ZBTB24, CYP1A2, TMEM161A, MIS18A, PHC1, NEU2, UBQLN2,
NR3C1, ITCH, WFDC8, LOC145678, IGFALS, RBCK1, GJD2, PPFIBP2, PAX4, PRPF18, CPA2, CEP76, MRPL24, ZNHIT3, KIAA0509, GPRASP3, DDX31, ITM2B, TBC1D1, KIF18B, HUNK, LDHC, ID4, NPR2, GGCX,
HUS1, ZXDB, CD44, ULK2, DDX28, MAPRE3, CPA1, KAT8, CALU, LOXL2, OPRPN, ZWINT, HBB, KCNJ3, ASAP2, KRT31, P2RY2, ARHGAP19, RAB3GAP2, SMYD3, ACSBG1, ARHGAP22

Down-regulated or lower (114):
- ACAT1 (acetyl-CoA acetyltransferase 1)
- ACTB (actin beta)
- AGK (acylglycerol kinase)
- ALDH3B1 (aldehyde dehydrogenase 3 family member B1)
- ALDOC (aldolase, fructose-bisphosphate C)
- ANXA11 (annexin A11)
- ANXA5 (annexin A5)
- AP3S2 (adaptor related protein complex 3 subunit sigma 2)
- ARID4B (AT-rich interaction domain 4B)
- ARIH2 (ariadne RBR E3 ubiquitin protein ligase 2)
- ARPC2 (actin related protein 2/3 complex subunit 2)
- ARRB2 (arrestin beta 2)
- ASB1 (ankyrin repeat and SOCS box containing 1)
- ASMT (acetylserotonin O-methyltransferase)
- ATF5 (activating transcription factor 5)
- ATP2A3 (ATPase sarcoplasmic/endoplasmic reticulum Ca2+ transporting 3)
- ATP2C1 (ATPase secretory pathway Ca2+ transporting 1)
- ATP6V1D (ATPase H+ transporting V1 subunit D)
- ATXN7L1 (ataxin 7 like 1)
- AUP1 (AUP1 lipid droplet regulating VLDL assembly factor)
- B3GNT1
- BABAM2 (BRISC and BRCA1 A complex member 2)
- BASP1 (brain abundant membrane attached signal protein 1)
- CA7 (carbonic anhydrase 7)
- CALM1 (calmodulin 1)
- CALML4 (calmodulin like 4)
- CALML5 (calmodulin like 5)
- CALR (calreticulin)
- CAMK2B (calcium/calmodulin dependent protein kinase II beta)
- CAMKK2 (calcium/calmodulin dependent protein kinase kinase 2)
- CAPRIN1 (cell cycle associated protein 1)
- CARD10 (caspase recruitment domain family member 10)
- CASP3 (caspase 3)
- CCHCR1 (coiled-coil alpha-helical rod protein 1)
- CCT8 (chaperonin containing TCP1 subunit 8)
- CD3G (CD3 gamma subunit of T-cell receptor complex)
- CD4 (CD4 molecule)
- CD7 (CD7 molecule)
- CD86 (CD86 molecule)
- CD8B (CD8 subunit beta)
- CDK9 (cyclin dependent kinase 9)
- CENPC (centromere protein C)
- CHD3 (chromodomain helicase DNA binding protein 3)
- CHIC2 (cysteine rich hydrophobic domain 2)
- CLCN7 (Cl-/H+ antiporter 7)
- COL4A3 (collagen type IV alpha 3 chain)
- CREBZF (CREB/ATF bZIP transcription factor)
- CSGALNACT2 (chondroitin sulfate N-acetylgalactosaminyltransferase 2)
- CYP3A43 (cytochrome P450 family 3 subfamily A member 43)
- CYP4A11 (cytochrome P450 family 4 subfamily A member 11)
- DAXX (death domain associated protein)
- DDR2 (discoidin domain receptor tyrosine kinase 2)
- DDX19A (DEAD-box helicase 19A)
- DEGS1 (delta 4-desaturase, sphingolipid 1)
- DENR (density regulated re-initiation and release factor)
- DNAJA3 (DnaJ heat shock protein family (Hsp40) member A3)
- DNAJC4 (DnaJ heat shock protein family (Hsp40) member C4)
- DSP (desmoplakin)
- EBP (EBP cholestenol delta-isomerase)
- EED (embryonic ectoderm development)
- EEF1D (eukaryotic translation elongation factor 1 delta)
- EGFR (epidermal growth factor receptor)
- EIF4A1 (eukaryotic translation initiation factor 4A1)
- ELF5 (E74 like ETS transcription factor 5)
- ELK4 (ETS transcription factor ELK4)
- EML3 (EMAP like 3)
- ERAP1 (endoplasmic reticulum aminopeptidase 1)
- ERG28 (ergosterol biosynthesis 28 homolog)
- FAM120A (family with sequence similarity 120 member A)
- FAM13A (family with sequence similarity 13 member A)
- FBRS (fibrosin)
- FGA (fibrinogen alpha chain)
- FGFR1 (fibroblast growth factor receptor 1)
- FLNA (filamin A)
- FLT1 (fms related receptor tyrosine kinase 1)
- GAR1 (GAR1 ribonucleoprotein)
- GFER (growth factor, augmenter of liver regeneration)
- GIP (gastric inhibitory polypeptide)
- GNPDA1 (glucosamine-6-phosphate deaminase 1)
- GPR161 (G protein-coupled receptor 161)
- GRB10 (growth factor receptor bound protein 10)
- HAND2 (heart and neural crest derivatives expressed 2)
- HFE (homeostatic iron regulator)
- HIKESHI (heat shock protein nuclear import factor hikeshi)
- HPN (hepsin)
- HPRT1 (hypoxanthine phosphoribosyltransferase 1)
- HROB (homologous recombination factor with OB-fold)
- JADE2 (jade family PHD finger 2)
- JMJD6 (jumonji domain containing 6, arginine demethylase and lysine hydroxylase)
- KLHL21 (kelch like family member 21)
- LSR (lipolysis stimulated lipoprotein receptor)
- MNAT1 (MNAT1 component of CDK activating kinase)
- MYL9 (myosin light chain 9)
- NOL3 (nucleolar protein 3)
- NUSAP1 (nucleolar and spindle associated protein 1)
- OXA1L (OXA1L mitochondrial inner membrane insertase)
- PAK6 (p21 (RAC1) activated kinase 6)
- PAPPA2 (pappalysin 2)
- PSMD2 (proteasome 26S subunit ubiquitin receptor, non-ATPase 2)
- SFN (stratifin)
- SGCB (sarcoglycan beta)
- SHB (SH2 domain containing adaptor protein B)
- SLC25A13 (solute carrier family 25 member 13)
- SLC25A14 (solute carrier family 25 member 14)
- SORBS3 (sorbin and SH3 domain containing 3)
- STAT5B (signal transducer and activator of transcription 5B)
- STK10 (serine/threonine kinase 10)
- TMCO1 (transmembrane and coiled-coil domains 1)
- TMEM97 (transmembrane protein 97)
- TSPAN6 (tetraspanin 6)
- UGDH (UDP-glucose 6-dehydrogenase)
- USP14 (ubiquitin specific peptidase 14)
- ZMYM2 (zinc finger MYM-type containing 2)
- ZNF586 (zinc finger protein 586)

Set: CPC009 MCF7 24H-BRD-K83670234-10.0
